Gene set: Topiramate
Species: Homo sapiens
Database: Enrichr library LINCS L1000 Chem Pert Consensus Sigs
Set type: genes differentially expressed after treatment with a drug or compound
Resource: https://maayanlab.cloud/sigcom-lincs/#/Download

Up-regulated or higher (246):
ACAT2, ADAMDEC1, ADAMTS1, ADSL, AHSG, AIMP1, AK4, AKAP7, ALDOA, AMBP, ANXA1, APOBEC3B, ASS1, ATF3, ATG5, BAG2, BIRC5, BTG3, CA2, CCK, CCL2, CCL5, CCNA2, CCNE1, CD48,
CD52, CD59, CD9, CDC20, CDC42, CDCA4, CDKN3, CENPU, CENPX, CGRRF1, CHAC1, CHI3L1, CHMP6, CIAO3, CKS1B, CLU, CNN3, COMMD8, COPS4, CST7, CXCL10, CXCL9, CYBRD1, CYP1B1, DAXX,
DCXR, DEPP1, DIRAS3, DLGAP5, DLK1, DNM1L, DRG1, DUSP2, EAPP, ECI2, EIF2S1, ENPP1, EPB41L4B, ERH, ETF1, EVI2A, EXOSC9, FABP1, FABP7, FAM162A, FAR2, FGFR3, FST, GATM, GBP1,
GEMIN6, GGH, GINS2, GJA1, GLIPR1, GLUD2, GNG11, GOLT1B, GPN1, GPRC5A, GSTM3, GSTO1, GTF2H5, GUK1, HAT1, HBB, HBD, HERC5, HIGD1A, HMBS, HMGCS2, HPRT1, HSBP1, HSD17B2, ICAM3,
IFI44, IFI6, IFRD2, IFT25, IGFBP1, IGFBP3, IL15, IL7R, ITGAE, ITGB3BP, LBP, LMNB1, LMO4, LSM1, LSM3, LSM6, LTF, LY75, LYZ, MAD2L1, MAT2B, MCM5, MED28, MFAP3L, MICAL2,
MLF1, MMD, MMP9, MPHOSPH6, MRPL13, MRPL15, MRPL22, MRPL35, MRPL39, MRPL40, MRPL42, MRTO4, MT1F, MT1M, MTERF3, MYBL1, MYCBP, MYL9, NDUFA9, NDUFB6, NDUFV2, NLRP2, NME1, NMI, NRGN,
NRIP3, NUDT1, NUDT9, NUSAP1, ODC1, OIP5, ORM1, P4HA1, PAK1IP1, PCK1, PCOLCE2, PDCD10, PDP1, PEA15, PECR, PEG3, PEX2, PID1, PKIA, PLGRKT, PLOD2, PNO1, PNP, POLB, POLE2,
POLE3, POLR2D, POP4, PPBP, PPIH, PPP1R3C, PRDX4, PRIM1, PRKAR2B, PRKD3, PRPS2, PSMA6, PSMB3, RAD51, RBX1, RCN1, RCN2, RIDA, RPA3, RPL26L1, RPP40, RRM2, SCRG1, SDC2, SDC4,
SELENOW, SIVA1, SKP1, SLC1A1, SLC22A4, SLC26A3, SLC4A4, SLIRP, SNRPG, SOX9, SPA17, SRC, SRGN, SST, STOM, TBC1D1, TEAD4, TEX30, TFRC, TGFB1, THBS1, TIMM8B, TMEM14B, TMEM158, TMEM38B,
TMEM47, TMOD1, TMPO, TNFRSF11B, TNFRSF12A, TOB1, TPBG, TPM4, TPRKB, TSPAN6, TSPYL5, TXNDC9, UAP1, UFD1, UGP2, UROD, UTP11, VASP, VRK1, WT1, ZSCAN18

Down-regulated or lower (243):
ABCA8, ABCC5, ACADVL, ACKR3, ACSL1, AGTPBP1, AKR1C1, AKR1C2, ALDH1A1, ALG13, AMDHD2, AMOTL2, ANK2, ANKRD11, ANKS1A, AQP1, ARGLU1, ARHGEF7, ARID4B, ASCL1, ASXL2, ATM, ATP6AP1, ATP6V0E2, ATXN7,
BAZ2B, CALML3, CAPN3, CASP10, CCNL1, CCNL2, CD163, CD55, CDIPT, CDK19, CDK5RAP3, CHD7, CHKA, CHRDL1, COL14A1, COL4A5, CRABP2, CREB3L2, CRYBG1, CST1, CTSA, CTSH, CUX1, DACH1, DDX17,
DHRS1, DLG5, DNAJB2, DNM1, DOCK9, DSP, DST, DYNC1H1, E2F2, EDNRB, EEF2, EGFL6, EIF4B, FAM50A, FBLN2, FBXW12, FEM1B, FMO1, FMO2, FNBP4, FOXO3, FYN, GAB2, GATAD1, GOLGA8A,
GOLGA8H, GOLGB1, GOLPH3, GRB10, GREB1, GTF2H3, GULP1, HDAC6, HERC1, HERPUD1, HMG20B, HMOX1, HNRNPA1, HOOK2, HOXC6, HSPA6, IDH1, IGF2BP3, IGF2R, INSR, IPO7, IRS1, IRS2, ITIH5, ITSN2,
IVNS1ABP, JMJD1C, KCNK3, KCTD3, KCTD7, KHDC4, KIF5B, KLC1, KLK3, KMT5B, KRT14, KRT5, KRT6A, L1CAM, LAMB1, LAMP1, LEF1, LETMD1, LPCAT1, LPP, LUC7L3, MAFB, MBOAT7, MCOLN1, MED13,
MGP, MICAL1, MID1, MLPH, MPHOSPH8, MSMB, MSX1, MTUS1, NAMPT, NAV2, NBPF10, NCOA3, NCOR2, NFKBIA, NONO, NOP53, NOTCH1, NOTCH2NLA, NPDC1, NPIPA1, NPIPB3, NSDHL, OGT, OPN3, OSBPL10,
OXA1L, PAFAH1B1, PCMTD2, PELI2, PGGHG, PIK3C2B, PILRB, PLCB4, PLXNA3, PMP22, PNISR, PNN, POU2AF1, PPFIA1, PPL, PRKAR1A, PTCH1, PTPRE, RAB29, RBM5, RBM6, REPIN1, RET, RGS5, RHOBTB3,
RPL10, RSRP1, RUFY3, RUNX1T1, SCD, SCNN1A, SCPEP1, SCRIB, SEC14L1, SECISBP2L, SEMA3C, SEMA4D, SERINC5, SERPINA1, SERPINB3, SERPINB4, SETD5, SFN, SFRP1, SFRP4, SFTPA2, SFTPB, SLC25A5, SLC25A6, SLC35E2B,
SLC39A6, SLC46A3, SLC6A14, SLC6A15, SLC75A1, SLIT2, SNX1, SON, SPATA20, SQSTM1, SRSF5, SS18L1, SSR4, STK38, STX16, STX3, SYT1, TACSTD2, TBX3, TCF12, TCN1, THSD7A, TKT, TM7SF2, TMEM135,
TMEM176B, TPP1, TRIO, UAP1L1, UPF3A, VAMP1, VAT1, VPS13C, WASL, WIPI1, WSB1, XBP1, ZBTB20, ZC3H11A, ZC3HAV1, ZDHHC11, ZNF160, ZNF721
